Organism: Homo sapiens
Source: Harmonizome dataset NIBR DRUG-seq U2OS MoA Box Gene Expression Profiles
Set type: drug perturbation
Association: gene-drug perturbation associations by differential expression of gene following drug perturbation
Measurement: gene expression by RNA-seq

Increased expression (344):
RPL13A MT2A NNMT FTH1 ITM2C SLC3A2 RPL37 NPC2 MRPL13 SQSTM1 RPL15 RPL23 ATP6V0B TIMP1 RPL28 UPP1 RPS18 EEF1D RACK1 CTSB RPL10A RPL12 RPL3 IL18 CD63
EIF1 RPS8 RPL7A ATF4 FTL BLVRB SERF2 BLOC1S1 RPL4 RPS5 EIF4EBP1 RPLP2 ARPC1B RPLP1 C12orf57 RPL31 C19orf33 RPS11 LARP6 FAU RPS3 GABARAP GPX4 RPL32 RPS2
RPL18A MT1E TRIB3 PFDN5 RPL36 NUPR1 MZT2B RPS27 ITGB5 SLC25A6 UBA52 RPS7 RPS9 SSR4 RPL27A RPSA NME1-NME2 BEST1 EIF3K NBEAL1 SFTPA2 GDF15 RPS4X NOP53 SMIM29
UXT EIF3L GRN RPL8 RPL35 RPS10 ALKBH7 AKR1A1 CUTA AVPI1 RPL9 CSTB TMEM219 EEF1A1 SH2D5 LAMA1 SAT2 HMOX1 SSR3 TPT1 GLRX RNASEK MZT2A CST3 HMGA1
MGST3 SH3D19 MS4A15 RPS15 RPL30 RPS15A RPL18 COX6B1 RPL38 CEBPB COX4I1 NENF SCAND1 COPRS SCG5 SMDT1 DCDC2C TMSB10 RPL5 HRK MT1H RSL24D1 YIF1A EGFL7 LAMTOR1
TSTD1 IFI30 VAT1 DHCR7 RPS6 RPLP0 GSTO1 ERGIC3 RPL22 UBXN1 TRMT112 RABAC1 COMTD1 RPS16 WDR45 GSTP1 RPL34 SUN3 TRAPPC6A MFGE8 KIFC3 CATSPER1 ITPA LGALS3 ECI1
HDAC5 RPL6 PHC2 WIPI1 MMP3 SLC25A39 DDOST EEF1B2 CERS4 BEX2 SLC1A5 CEBPD VPS28 DDIT3 VIM STX3 GRINA OSCAR RPS24 FBXO32 PSMB8 POLD4 RPL41 SPINK1 RPL37A
GUK1 AGTRAP EPAS1 RPL26 CYSTM1 IGFBP7 CHCHD5 DDTL VEGFB CCL3 RNF181 CNPY2 ABHD14B MIMS2 S100A6 AIG1 TMBIM6 RPS3A MYL12B MYL2 MFSD2B HLA-E SP140 ERCC1 SPNS1
DPM3 TMEM147 ID3 METRN ZNF114 SLC66A1 ASS1 GALE CHPF PSMB4 ABTB1 CASP4 FDFT1 ASAH1 SCD DMKN PLCD3 GPNMB BAX CDK2AP2 ERP29 TNFRSF12A RHOC ZNF90 RPL35A
DDIT4 PYCR1 RPS25 OLAH EEF1AKMT4 SELENOM FDPS EIF3D PPP1R15A ATP5MC2 NDUFB11 HCFC1R1 SNX8 EIF3F PCK2 PPIB CORO1B JDP2 YPEL3 SSR2 RBCK1 HSD17B14 MAF IMPDH2 AMDHD2
AURKAIP1 CDKN1C SYTL1 CSNK2B KISS1 HEXA NOSIP QPRT RPL19 FKBP2 MDK MVD UBXN6 CACNA2D4 NT5DC4 MCRIP1 DNPH1 IFITM3 RPS17 APRT IFI27L2 RPL29 MLST8 SELENOP CLCN7
CCNB1IP1 NME2 RPP21 RPL36AL NAXE RGL2 TMEM54 A2M ORAI3 COX6A1 QRFPR PGLS ASNS PI4K2A FAM167B FLYWCH1 TPST1 GOLT1A TMEM86A GNPDA1 COPE DHCR24 PPP1R14B FAAP20 OCIAD2
LAMA4 FAM89B UBC RNF103-CHMP3 PRDX5 WBP1 CTSF PHLDA3 ACD SLC25A3 DEFB103B RPS21 MROH1 IFFO1 RXRB CLEC1B DPP7 CDC42EP5 ANKRD9 GNS MAGED2 STK16 TMEM160 LBX2 COPZ2
PHGDH COX7C SHC2 SPRR2D AEBP1 FCGRT UBALD2 UBE2Z MGLL PHF24 WDR13 MMAB LETM2 PACS2 P4HB EVI5L SSC4D SPG21 SIRT2

Decreased expression (238):
DHRS2, JPT1, TUBB, RRM2, EDN2, COTL1, TPI1, TPM1, TUBB4B, CCT7, VPS72, PRDX1, TUBA1B, TAGLN, HNRNPD, ACTG1, POTEF, BIRC5, PSMD2, HNRNPAB, XRCC6, DTYMK, REXO2, ANXA2, ENO1,
STMN1, S100A10, UBE2C, CALM2, TACC3, PDLIM1, GLS2, MYL6, CRABP2, HNRNPA2B1, CENPM, DNAJC5, TFDP1, TGFBI, KRT75, PGK1, YWHAQ, TUBG1, HSP90AB1, CPA4, RAN, RBM3, ATOX1, CALM1, HSPB1,
EWSR1, SPARC, MCM3, PKM, SRSF2, EIF4G2, TUBA4A, LDHA, CDC20, TMSB4X, DNAJB1, CYCS, GNB1, USP5, DNMT1, HSPA1A, SFPQ, XPO1, SPAG5, PCLAF, PDZD2, NES, PSMD8, THY1, TOP2A,
S100A2, EIF3B, PFDN1, SIVA1, TK1, CSE1L, CALB2, MTCH1, EIF5AL1, CENPX, DYNLL1, POLR3K, PCBP1, RBM14-RBM4, TYMS, TAGLN2, FUS, DHX9, AURKA, SLBP, MELK, HJURP, FSTL1, CLPTM1L, PPM1G,
LOC112694756, FEN1, APLP1, FSCN1, EEF1A2, KRT80, KPNB1, SRSF7, SRSF9, CCNE1, TRIM28, USP39, HNRNPC, KIF2C, KRT17, HDGF, ADGRG1, SNRNP25, YWHAE, CNN3, CDC42, PGAM4, DNAJA1, ERH, SNRPG,
NPPB, TFRC, SUN2, JPT2, CBX1, YBX1, CKB, RAB7B, ILF2, DNAJC8, PARP2, COL1A1, ANLN, MAGED1, NEDD8, TMPO, KIFC1, COX8A, SUMO2, NUDT15, MRFAP1, HRCT1, FTSJ3, CDCA8, CLDN4,
ARL6IP1, CNOT9, CLU, VCP, TUBB2A, SMARCB1, SNRPB, LRPAP1, SAFB, SMARCA4, KIF4A, PRPF19, TPX2, HNRNPU, KANK2, CCT2, CNN1, SPC25, TMSB15B, HMX2, MRPL14, TBCD, CDCA2, MAGEA1, LMNB1,
CCDC80, SNX5, CCT4, FKBP4, EXOC5, FOXS1, CENPF, KIF23, DENR, LMNA, CDKN3, ECHS1, MARCKSL1, YWHAG, EDARADD, TUBA1C, PCMT1, RAD21, ARL3, DKC1, NEFL, TRIP13, ZMPSTE24, BUB1B, WNT11,
KRT81, CRIP2, PBX3, SNRNP70, HDAC2, TUBB4A, APOLD1, TAF11, DHX30, HR, SDC2, TUFT1, EIF5, PSRC1, SAFB2, SH3BP5, SRP9, TUBB6, SACK1D, ANP32B, ATP5MC1, LUC7L3, STRA6, RANBP1, PSMD13,
ESPL1, USP1, PPP2R2A, MPP2, WDR1, TUBB2B, GID8, CDCA3, CCT3, CDC25C, POLR1A, EIF3I, DYNLT1

Gene set: BE-57-VZ17_10uM
Dose=10uM (Novartis)
